Gene set: JAML
Species: Homo sapiens
Database: Harmonizome dataset LINCS L1000 CMAP CRISPR Knockout Consensus Signatures
Link: https://ncbi.nlm.nih.gov/gene/120425
Set type: gene perturbation
Association: gene-gene associations by differential expression of gene A following perturbation of gene B
Measurement: gene expression by L1000 assay

Increased expression (250):
CA2, S100A8, S100A9, TPM4, MYBPC1, CRK, CSTA, HBB, SPINK5, TNNC1, TGFBR2, SPRR3, FABP7, FHL1, DHRS3, CCL14, PEA15, KRT13, HPGD, AKR1B10, SERPINA3, HOPX, HHEX, IL1RN, DHRS2,
EIF2S3, EXOC5, SPRR1B, CLCA4, PAK1, LYZ, LAMP3, GNA13, PRMT1, CST3, CANX, TMOD3, FXYD3, MTUS1, SNX7, IL6ST, ITPR1, GPC3, SCAMP1, EDN3, GLUL, CYP4B1, ABLIM1, PLIN3, YIPF5,
CSRP3, STOM, RMND1, UBXN7, NQO1, AK4, S100A2, CD200, FABP4, ANOS1, HACD1, PLA2G2A, SELL, ABHD17B, TACSTD2, TTN, PBX1, ACOX2, CTSS, RAB11FIP1, MRPS28, TRIM16, ACTA1, EIF4G1, MED6,
MAGT1, ATG5, NEBL, ATP6V1D, RETREG1, GLTP, TMSB15A, GTF2I, F3, RSL1D1, EIF5A, RNF167, LY6D, SLN, SCGB1A1, CXADR, DNMT3A, F13A1, LTF, DAZAP2, SRSF1, AP1S2, CLU, TAGLN2, CD52,
TARBP1, FCER1A, FOXG1, BEX1, DNAJA3, RNFT1, HACD3, MB, GALNT12, TRMT2B, F2R, AKAP8, KPNA4, HIPK3, ANG, MYL2, ACYP2, ACKR3, ASAP1, SPRR1A, PGC, BCL11A, PHACTR2, OSBPL11, PTGS2,
S100A7, CAPZB, BCL6, POLDIP2, KLF9, ETFB, SELENOP, RPP14, KRT18, BFAR, RFC2, PKIA, AGT, ELL2, AKAP12, SERPINB9, NHERF1, MPHOSPH8, LMO2, U2AF1, ALOX5AP, CRABP1, KCTD20, RHOA, TSPAN31,
HSPB8, TPD52L1, AQP4, PLP1, RHOB, LCP1, DIO2, CAMK2N1, ACTB, SLC35E1, DCPH1, DHRS9, DBT, KRT6A, SSR3, MOXD1, GPR37, TUBD1, FAIM, TCIM, LRIG1, GPM6B, TLK2, TSPAN6, WFDC2,
SET, CEP70, PITX1, CALR, CPE, MYL1, TFPI, GUCY2C, SLC2A10, BSG, DRAM1, HP, LYRM2, IDE, MYOZ2, B3GNT2, HSPD1, GASK1B, LMAN1, ADORA2B, PLPBP, FKBP5, ME2, OSMR, ZNF652,
TNFAIP3, MPO, TANK, SFTPC, NPM1, MAL, PDE4B, PRKCQ, SELENOT, FBXO38, SNCA, HEY1, KHDRBS3, ARHGEF3, PCLAF, SLC6A14, TAF9B, PIGP, RPRD1A, NDRG2, RNF125, SLC7A11, RHCG, TPM3, FMO5,
ZMYND11, SDC2, LITAF, DMD, ARL1, TSPAN1, TFF1, GDE1, SAMHD1, ZHX2, GPX3, ERGIC3, ETS1, GATD3, WDR1, MYOT, PPID, ECHDC2, PDE2A, CDC42, TNNT1, UQCRC2, PTBP3, USP34, CRABP2

Decreased expression (249):
COMP, CRISPLD2, DEGS1, CHAC1, SNAI2, PDGFRA, CYP1B1, CTSK, NID2, SPON2, TPSAB1, LRRC15, CASP10, RRAGA, VTCN1, MMP1, COL6A2, AEBP1, SCGB1D2, PLAAT3, JAG1, HTRA1, INHBA, PTK2B, HIP1R,
LEF1, EPCAM, APOD, SFRP4, COL5A2, MXRA5, VEGFA, WASHC4, TXLNA, SIDT2, ANGPTL2, COL16A1, CTSD, BGN, COL9A2, COL11A1, ANXA4, GAS6, G0S2, MOK, SKIC2, TOB1, FXYD2, PIEZO1, LGR4,
ALOX5, NOTCH1, GARS1, WT1, GUSB, PPP3CA, COL6A3, NPY1R, STEAP1, ECM2, AMDHD2, IER5, HEPH, ASPN, VNN1, PLXNB2, RTN3, TM9SF3, RAMP1, MAMLD1, ASS1, THBS1, REG1A, TNFAIP6, ARHGAP29,
OLFM4, OAT, IPO13, TIMM22, CLCN7, CLGN, DPP4, EML3, SEC31A, IARS2, SUN1, IGFBP1, MXRA8, COL10A1, SCN3A, MMP11, COL3A1, DPEP1, NVL, ENAH, CYP26B1, CDH11, ASNS, NCOA2, DMTF1,
SLC3A1, THBS3, LAMB1, CCNA2, CAPN2, KLF10, PGGHG, S100A11, ZSCAN18, PRSS3, REG1B, PLCB3, PLSCR3, PLXNA1, PDGFC, PTP4A3, COL6A1, NSUN5P1, TFPI2, HOXC6, JCHAIN, AMIGO2, SLC7A8, TAX1BP3, SLC20A1,
PDZRN3, CPSF1, NOTCH2, GADD45A, CTNND1, PELI1, VPS13C, LAMA5, MET, GAS1, GLS, PHF1, FKBP9, LUC7L3, CEL, TRIB2, REXO2, TBC1D16, DDAH1, REG3A, LGR5, MAPK8IP3, PRKCI, ITGB1, PRDX4,
REC8, DUSP7, PLEC, PID1, EDNRA, ACAN, CDH17, KLHDC10, NOTCH2NLA, ANPEP, NPR2, RCAN3, RANBP6, BICC1, GNA11, KIF13B, NBL1, RIN2, CD320, DCN, MINK1, COL1A2, SRPX, TES, PRP4K,
RGS4, PDGFRB, EFNB2, KRT14, BAMBI, TNFRSF25, OLFML2B, GRP, DNMT1, PXDC1, TEX30, GATA2, MICALL2, AGRN, SLC37A4, ADAM9, PCOLCE, ENPEP, SCGB2A2, ATG2A, BAHCC1, USP32P2, COCH, PRKCA, OPLAH,
MAPKBP1, LRFN4, OSBPL3, CDC42EP3, GOLGA8H, COL5A1, VAMP1, PTGER2, MICAL2, LY6E, TM4SF4, ADD3, NAV3, TGFB1I1, SPATA20, PRRC2C, DPYSL2, PDLIM4, CTBP2, DUSP5, CDK5RAP3, PICALM, PBLD, FAM13A, INHBB,
OSBPL8, GALNT11, PEG10, SDC3, PHTF2, AMOTL2, PDGFD, C2CD5, XPNPEP1, NSUN5, COL2A1, TPM1, P4HTM, GREM1, ADIRF, PFKM, ELOVL5, SOCS5, PDE4A, HOXC10, GMPR, XYLT1, CD7, IGFBP5
